CPC004 MCF7 6H-duloxetine hydrochloride-10.0
Homo sapiens, Enrichr library LINCS L1000 Chem Pert

Set type: genes differentially expressed after treatment with a drug or compound
Resource: https://clue.io/

Up-regulated or higher (23):
- IDH3G (isocitrate dehydrogenase (NAD(+)) 3 non-catalytic subunit gamma)
- PTK2B (protein tyrosine kinase 2 beta)
- NOTCH1 (notch receptor 1)
- MAN2B1 (mannosidase alpha class 2B member 1)
- NRG1 (neuregulin 1)
- KCNF1 (potassium voltage-gated channel modifier subfamily F member 1)
- ARHGAP25 (Rho GTPase activating protein 25)
- KLHL21 (kelch like family member 21)
- PIK3R4 (phosphoinositide-3-kinase regulatory subunit 4)
- NCK1 (NCK adaptor protein 1)
- AMDHD2 (amidohydrolase domain containing 2)
- CELSR1 (cadherin EGF LAG seven-pass G-type receptor 1)
- L1CAM (L1 cell adhesion molecule)
- HADH (hydroxyacyl-CoA dehydrogenase)
- GATA3 (GATA binding protein 3)
- IFNA14 (interferon alpha 14)
- NR1I2 (nuclear receptor subfamily 1 group I member 2)
- FERMT2 (FERM domain containing kindlin 2)
- CREB1 (cAMP responsive element binding protein 1)
- ALG12 (ALG12 alpha-1,6-mannosyltransferase)
- ANGPT2 (angiopoietin 2)
- CHML (CHM like Rab escort protein)
- GLI2 (GLI family zinc finger 2)

Down-regulated or lower (31):
- ALDH6A1 (aldehyde dehydrogenase 6 family member A1)
- CCDC33 (coiled-coil domain containing 33)
- CCDC40 (coiled-coil domain 40 molecular ruler complex subunit)
- CEP72 (centrosomal protein 72)
- DCP1A (decapping mRNA 1A)
- DCPS (decapping enzyme, scavenger)
- DHRS2 (dehydrogenase/reductase 2)
- DMAC2 (distal membrane arm assembly component 2)
- DPYD (dihydropyrimidine dehydrogenase)
- HHEX (hematopoietically expressed homeobox)
- HTATSF1 (HIV-1 Tat specific factor 1)
- NPAS2 (neuronal PAS domain protein 2)
- NR0B1 (nuclear receptor subfamily 0 group B member 1)
- POLR1HASP (POLR1H antisense, pseudogene)
- PRB1 (proline rich protein BstNI subfamily 1)
- RASGRF1 (Ras protein specific guanine nucleotide releasing factor 1)
- ST3GAL5 (ST3 beta-galactoside alpha-2,3-sialyltransferase 5)
- TMT1A (thiol methyltransferase 1A)
- ZNF79 (zinc finger protein 79)
- ZNF839 (zinc finger protein 839)
- ZNF84 (zinc finger protein 84)
- ZNHIT2 (zinc finger HIT-type containing 2)
- ZNRF4 (zinc and ring finger 4)
- ZP2 (zona pellucida glycoprotein 2)
- ZPBP (zona pellucida binding protein)
- ZSCAN12 (zinc finger and SCAN domain containing 12)
- ZSCAN16 (zinc finger and SCAN domain containing 16)
- ZSCAN18 (zinc finger and SCAN domain containing 18)
- ZSCAN2 (zinc finger and SCAN domain containing 2)
- ZYX (zyxin)
- ZZEF1 (zinc finger ZZ-type and EF-hand domain containing 1)
